Gene list: CPC006 H1299 6H-parthenolide-20.0
Species: Homo sapiens
Database: Enrichr library LINCS L1000 Chem Pert
Set type: genes differentially expressed after treatment with a drug or compound
Resource: https://clue.io/

Up-regulated or higher (112):
NABP1, NOX4, NOX5, IGF1R, REEP5, CCL25, PRCP, ZSWIM1, KCNK5, CYP4B1, CAPN10, IPO7, HNF4G, SMYD3, SERPINE1, RAMP2, HSPH1, NR4A3, KCND3, SYNRG, TMEM165, ZXDB, IGHM, MAPRE3, ZXDC,
DUSP7, ADCYAP1, KLHL21, NPTX1, KERA, CCR9, TADA3, ZWILCH, NRIP3, GPAA1, MELK, ZSCAN2, NALF2, ARHGAP12, TAF4, PTPRF, SLC27A3, PLPBP, PNOC, ZCCHC24, MAP4K5, AOX1, HLF, KCNQ1DN, DICER1,
EN1, ATF5, PPP1R9A, ATP5MJ, SLC30A3, PPWD1, AURKA, BRF2, ITGB6, ATP2B3, ADH5, OGT, NRP1, CYLD, FBXO7, ST8SIA3, CAPRIN1, PTPN21, ZSCAN5A, CEP104, CD44, HAVCR1, CDC42SE1, HSP90B1, IL12A,
ENDOU, PPP1R13L, FOXC2, AASS, TALDO1, APOE, ARHGAP35, PPP2R5C, CALY, WFDC8, ADAMTS7, IL17RC, JPT2, DTNA, EXOSC4, PGGT1B, PGAM1, ZWINT, MPP3, C11orf71, GJB3, PHGDH, CALU, WASHC3, PTMA,
PTK2B, CCDC59, ARHGAP33, NRP2, NPTN, TPI1, ABCD3, CAPG, TANC2, RPS6KB1, SASH3, DDX31

Down-regulated or lower (49):
- AAK1 (AP2 associated kinase 1)
- ABCA2 (ATP binding cassette subfamily A member 2)
- ABCG1 (ATP binding cassette subfamily G member 1)
- ACOX3 (acyl-CoA oxidase 3, pristanoyl)
- ADK (adenosine kinase)
- AMDHD2 (amidohydrolase domain containing 2)
- APOC4 (apolipoprotein C4)
- AQP1 (aquaporin 1 (Colton blood group))
- ARHGAP25 (Rho GTPase activating protein 25)
- ARHGAP33 (Rho GTPase activating protein 33)
- ARID3B (AT-rich interaction domain 3B)
- ASGR2 (asialoglycoprotein receptor 2)
- ASMT (acetylserotonin O-methyltransferase)
- BABAM2 (BRISC and BRCA1 A complex member 2)
- BCR (BCR activator of RhoGEF and GTPase)
- BPIFA1 (BPI fold containing family A member 1)
- CCDC93 (CCC complex scaffolding subunit CCDC93)
- CDK6 (cyclin dependent kinase 6)
- CEACAM5 (CEA cell adhesion molecule 5)
- CGRRF1 (cell growth regulator with ring finger domain 1)
- CIB2 (calcium and integrin binding family member 2)
- CLINT1 (clathrin interactor 1)
- CSH1 (chorionic somatomammotropin hormone 1)
- CTTN (cortactin)
- CYP2A7 (cytochrome P450 family 2 subfamily A member 7)
- DAXX (death domain associated protein)
- DCTN1 (dynactin subunit 1)
- DHRS2 (dehydrogenase/reductase 2)
- DNTTIP2 (deoxynucleotidyltransferase terminal interacting protein 2)
- DYNC2LI1 (dynein cytoplasmic 2 light intermediate chain 1)
- DYNLL1 (dynein light chain LC8-type 1)
- FAM182B (family with sequence similarity 182 member B)
- FCER2 (Fc epsilon receptor II)
- GABRR2 (gamma-aminobutyric acid type A receptor subunit rho2)
- GATD3 (glutamine amidotransferase class 1 domain containing 3)
- HBB (hemoglobin subunit beta)
- HLA-DPA1 (major histocompatibility complex, class II, DP alpha 1)
- MTERF3 (mitochondrial transcription termination factor 3)
- MYRF (myelin regulatory factor)
- PHKG2 (phosphorylase kinase catalytic subunit gamma 2)
- PRPF4 (pre-mRNA splicing tri-snRNP complex factor PRPF4)
- RFX5 (regulatory factor X5)
- RNPS1 (RNA binding protein with serine rich domain 1)
- SKP1 (S-phase kinase associated protein 1)
- STAT5B (signal transducer and activator of transcription 5B)
- TLE1 (TLE family member 1, transcriptional corepressor)
- TNFRSF4 (TNF receptor superfamily member 4)
- YJU2 (YJU2 splicing factor homolog)
- ZNF821 (zinc finger protein 821)
